# A549 UNC1999 100NM 24H

Organism: Homo sapiens
Source: Enrichr library Sciplex Drug Perturbation Signatures 2025
Set type: genes differentially expressed after treatment with a drug or compound
Resource: https://jaspar.elixir.no/

Up-regulated or higher (498):
MTHFD1 ARID1B LMAN1 PDE4D SLC25A3 GLG1 SEPTIN7 PIEZO1 PRAG1 GALNT14 APLP2 DENND5A STRBP DSTN TUSC3 EXTL3 LIN9 HSP90AA1 MED13 KRT8 CAMSAP2 GNB5 CDC27 NOC2L GSR
ID1 USP8 ARHGEF26 GRB2 GDI2 PPP3CA AACS SLC38A10 FRMD5 GOLT1A DNM1 RAI14 KIF14 TTLL10 MYO19 RALGPS1 TANGO6 RBM25 GOLGA2 ZFHX3 ATP2B1 RPS24 MYO10 STK4 KRT18
KIF2A TGM2 IGF2BP1 FNBP4 CSNK2A2 RGS20 CAPN15 GPS2 ATG12 CDC42EP4 LONP2 METTL15 NOP56 RSPO3 RPL27A PIGM IMMT PKM RABL6 STK11IP CEACAM6 CD151 SARS2 SYCP2 HDAC1
TUBA1B POLK TACC1 KIF21A PLCE1 NACC2 ABCA3 GTF2I ANLN NBEAL1 MZT2A ABCC2 LAMC1 S100A4 ACTN4 ABHD15 PRKCA ARPC4-TTLL3 AGAP1 DNMT1 DTNB ZNF652 SLC39A10 PRKAR2A RNASE3
SLC3A2 SND1 GCLM FAM222B SUMO2 GPR108 TMEM245 UGDH WDR1 CACNA2D1 GBE1 MCFD2 HACE1 PTPN18 PFN1 KDELR1 MAML2 RPL13A RMND1 CCND1 RIC8B ATP13A2 GPC1 SNX24 SP3
CRK VGLL4 NPRL3 AKR1B10 ANXA2 KIF2C NCOR2 RNPEPL1 MLLT10 KRT19 MTA3 RPL23A KHSRP MAP1B LARGE1 VIM APRT CDK6 SPC25 PDS5B BCR CDC42BPA FKBP8 SNX5 MRFAP1
UBE3A EPHX1 WASF2 DYM USP32 UBTF PPP6R2 RFX2 LMNB1 RBFOX2 PACS1 CARMIL1 CPSF2 IWS1 SCAMP2 GAPDH TBL1X RAD9A SCAI SMURF1 GPX2 ST3GAL1 CELF1 COPS4 KAT6A
SNF8 NCOA2 PCNX4 NELFE CTSD CPSF3 ATAD5 PSMA5 ATAD2B ZCCHC7 POLE RNFT2 XPO1 UIMC1 CENPE PTPN13 NRCAM RPL27 CPA6 PPP2R5E TIMM17A DHDDS KANSL1 FLNB NQO1
IPO7 RBL1 PDE4B PIBF1 S100A10 RTN3 MCMBP SF3B3 MEA1 DNAJC7 PTGES3 WDR73 KPNA2 PBX1 NCAPH CPPED1 ANKRD11 EP400 PAXBP1 UGGT2 CREB3L2 BRI3BP VOPP1 CDK12 MARK2
LLGL2 GPHN CNKSR3 RTN4 TBC1D4 GNPDA1 LIMCH1 HCFC1 SUMF2 AP2B1 GJD3 SMARCAD1 EMC10 PICALM PRR12 KRT7 FTO SIAE EVI5 NUSAP1 SPTBN1 RHOA PTGES2 PCSK7 TMT1B
AP1S3 RPS19 MAP7D3 SMC5 NDUFB10 FBXO17 SDF2 SPPL3 TSKU DENND1A PPIG FTH1 MYO1E SNRPB ARID1A WWTR1 GMEB1 ESYT1 TAOK3 PSD3 CALU OTUD5 MANF IPO9 PUS7
NONO UBL4A PPP1R12A LSG1 NUP214 BSG MAP2K1 PRKD3 TMEM43 MAP3K8 TNRC18 BLVRB NUDT19 SKA2 MUC5AC LRP5 GSTP1 TEAD2 PACSIN2 RCAN2 RAD51B PDS5A DOCK1 GINS1 PHF14
MCU MCM8 YWHAE UBA52 PHF20L1 GGA3 EXOC4 EIF2AK4 NHS SYNGR2 MAPK1IP1L SLC11A2 NSD2 MUSK MED12 LRP11 WDR12 NETO2 FGD4 RPS16 UBE3C TMPO PREPL CMIP GLB1
PON2 HNRNPU EHD4 IARS1 MDH2 RNF111 SBF2 ATP2A2 RPS27A MPRIP NCAPD2 CENPF DNA2 DOCK10 FAM234A SULF2 SMOX PSMB5 POFUT4 CYFIP1 SIPA1L3 ENTPD5 HSPA5 SBNO1 ZSWIM5
CAMK2D TUBB ATIC PDSS1 CTNNA1 DIAPH3 TNKS2 PRPF40A SLC7A5 RERE IBTK SMCHD1 SRGAP2 BIN3 KIFC3 AK1 CNTLN ASPM EEF2K UBE2O BRD2 TFRC PAK4 PARD6B CACNB4
TTC27 ARPC2 PRMT3 PEAK1 TWIST2 FXYD2 CENPK SEPTIN9 GLI2 ICMT DDX39B DCBLD2 ACVR2A NVL CHORDC1 TBC1D12 FOXJ3 PUM1 PSIP1 PTK2 FLII HELZ BICD1 BRCA1 MORC4
ENO1 TGIF1 CALR CORO1B SLC38A6 NUDCD1 ANXA1 MRPS18B SCFD1 KIF23 RAB33B RSPRY1 TMEM120B MBD4 ZNF124 RRBP1 TRIM44 CBFA2T2 MTCH2 ATG9A TP53 JAK1 NBDY GEMIN5 RPS11
PKIG SLF2 KDM2A ZNF281 LMAN2 UBE2R2 PSMA4 AIMP2 TCIRG1 RPS4X AKR1B1 SGPP1 ZC3H4 RIOX2 JUP TCF20 NR3C1 THSD4 PYM1 SLC1A5 MTF2 MSH2 RABEPK PALS2 RBSN
EVPL HADHB HACL2 TM4SF18 TOP3A MRPL41 RPL38 THOC5 LPCAT3 NCLN MYEOV SLC7A2 VDAC1 PSMD8 CHD1 FMN1 TCF7L2 PLEKHA5 MEGF9 PIK3R1 COPA ZKSCAN1 NDUFAF2 PTMS EIF3K
USP22 CEP76 KIF3B PRKDC ALDH3A1 MBOAT7 NUP107 PTDSS2 SZRD1 LGALS12 FAT1 ACACA EIF3L ARIH2 DIS3L PLCH1 PROC MCM7 FKBP15 ACLY POLA2 MYL6 RAPGEF1

Down-regulated or lower (499):
ABCB10, ABCC1, ABCC3, ABCC4, ACTR2, ACYP2, ADAM17, ADGRE5, ADIPOR2, ADNP, AHCYL2, AKAP12, AKAP13, AKAP9, AKR1C1, ALCAM, ALDH1A1, ANK3, ANKFY1, ANKIB1, ANKRD17, ANKRD44, ANKS1A, ANTXR1, ANXA4,
AOPEP, APP, APPL2, APTX, AQR, ARHGAP12, ARHGAP21, ARHGAP26, ARHGAP35, ARHGAP5, ARHGEF28, ARID2, ARIH1, ARL4C, ASAP1, ASPH, ATAD2, ATE1, ATP1B1, ATP8B1, ATRX, AVL9, BABAM2, BAIAP2L1, BAZ2B,
BCAS3, BCKDHB, BEND7, BICC1, BIRC6, BMP6, BMPR1A, BMPR1B, BMPR2, BRD10, C5, CA12, CAB39, CACNA1D, CADM2, CAMK2N1, CCDC146, CCDC57, CDC42, CDC42SE2, CDV3, CEP350, CEP85L, CERS6, CERT1,
CHCHD3, CHD1L, CHD7, CHFR, CLASP2, CLIP1, CLIP4, CNTN1, CNTNAP3, CNTNAP3B, COA1, COG5, COL26A1, COP1, CP, CPEB3, CPLX2, CRIM1, CRLF3, CSGALNACT1, CSNK1A1, CST1, CSTPP1, CUL5, CYP24A1,
CYRIB, CYSTM1, DCAF10, DCAF5, DDHD1, DDX46, DENND5B, DHX36, DLG1, DLGAP4, DNAAF9, DNAJA3, DNMBP, DOCK5, DSG2, DUSP16, DUSP5, E2F3, EDARADD, EEF2, EFNA5, EFTUD2, EHBP1, EIF2AK1, EIF3A,
EIF4G1, EIF4G3, ELMO1, EPC2, EPS15, EPS8, ERRFI1, ESYT2, ETF1, ETFA, EVA1C, EXOC6, EXT1, EZR, FADS2, FAM168B, FBXL17, FBXL20, FBXO11, FBXO34, FEZ2, FGB, FGD6, FHIT, FILIP1,
FLVCR1, FMNL2, FOSL1, FOXK1, FOXP1, FRK, FRMD3, FRS2, FYCO1, G3BP2, GALNT1, GALNT11, GARRE1, GCLC, GCNT2, GIPC1, GLIS3, GMDS, GNAQ, GNB1, GNPNAT1, GOLGA4, GOLGB1, GPATCH8, GPCPD1,
GPD2, GPRIN3, GRIN2B, GRIN2D, GTF2IRD1, GTF3C1, HBP1, HECTD1, HERC1, HERC2, HERC4, HIBADH, HKDC1, HM13, HNRNPL, HNRNPLL, HOOK3, ICE2, IGF2BP3, IMMP2L, IQGAP2, IST1, ITFG2, ITGB1, ITGB5,
ITM2B, ITSN1, JAG1, JAK2, KHDC4, KIDINS220, KIF13B, KIF1B, KLF3, KMT2E, KPNA3, KPNA4, KRIT1, KYNU, LARP4, LGR4, LIMD1, LIMS1, LIN52, LMNA, LPP, LRIF1, LRMDA, LRPPRC, LRRFIP1,
LRRFIP2, LRRK2, LSM14A, LUC7L3, LYPLA1, MAGED1, MAML3, MAP2K4, MAP3K13, MAP3K2, MAP3K20, MAP4, MAP4K3, MAP7, MAPK14, MARF1, MBTD1, MDM2, MED15, MED29, MEIS3, METTL8, MGLL, MGST1, MICU1,
MKLN1, MLLT3, MMD, MORF4L1, MORF4L2, MROH1, MRPL13, MSRB3, MTUS1, MUC5B, MYADM, MYCBP2, MYH9, MYO1D, MYO6, MZT2B, NBEA, NCOA6, NCOA7, NCOR1, NEDD4, NEK1, NFAT5, NFE2L2, NFIA,
NFX1, NHSL1, NLN, NRG1, NRIP1, NSD1, NSD3, NSMCE2, NT5C2, NTN4, NTS, NUMB, NUP210, NUP98, OLA1, OPHN1, OSGIN2, OXSR1, P3H4, PANK3, PAPPA, PARD3, PARD3B, PATJ, PCCA,
PCDH9, PCDHB16, PCM1, PCSK5, PCYOX1, PDCD11, PDCD6IP, PDE3A, PDE7B, PDE8A, PDIA4, PDLIM5, PDZD8, PELI2, PER2, PHC3, PHKB, PIGU, PLA2G4A, PLAUR, PLD3, PMEPA1, POLR1A, PPARG, PPCDC,
PPIP5K2, PPME1, PPP1R9A, PPP4R3A, PRDM2, PRKD2, PRPF6, PRR14L, PRRC2C, PSMD1, PTBP1, PTGR1, PTP4A2, PTPN14, PTPRG, QARS1, R3HDM1, RAB10, RAB11FIP3, RAB2A, RABGAP1L, RARRES1, RARS1, RASA2, RASAL2,
RBFOX3, RBM39, RBMS2, REEP3, REV3L, RFX7, RHEB, RICTOR, RIOK3, RND3, RNF19A, RNF213, ROBO1, ROCK2, RPH3AL, RPL28, RPL29, RPL36, RPL4, RPL7A, RPN1, RPTOR, RSL24D1, RUSC2, S100A11,
SCD, SCMH1, SCN8A, SCN9A, SCRN1, SEC63, SECISBP2L, SEL1L, SEPTIN11, SEPTIN6, SERINC5, SERPINB1, SETD2, SETD5, SFTPA2, SFXN5, SHANK2, SHLD2, SIK3, SKIL, SLC12A2, SLC17A5, SLC25A21, SLC2A13, SLC30A5,
SLC35F5, SLC38A1, SLC38A2, SLTM, SMAD2, SMAP1, SMC6, SMIM44, SMYD3, SNTB2, SNX1, SPAG9, SPATS2, SPG11, SPIDR, SPPL2A, SPTAN1, SQSTM1, SRBD1, SREBF2, SRSF11, SSH2, ST6GAL2, STAT3, STAU2,
STX8, STYXL1, SUMF1, SUPT6H, SYAP1, SYMPK, SYNE2, TALDO1, TAX1BP1, TBC1D8, TC2N, TCF25, TCTN3, TENT4B, TESC, TFDP2, TGOLN2, THRAP3, THRB, TJP1, TM7SF3, TM9SF3, TMBIM6, TMEM131, TMEM164,
TMPRSS4, TMTC2, TNKS, TNPO1, TNS3, TOM1L2, TPM4, TRAF3, TRAM1, TRAPPC9, TRIM37, TSPAN14, TTC19, TTC3, TTL, TXNRD1, UBA1, UBE2E3, UBE2H, UBR5, URI1, USP34, USP40, VCAN, VEZT,
VPS13B, VPS35L, WDR11, WDR33, WDR43, WDR72, WWC1, WWOX, XPNPEP3, XRN2, YY1, YY1AP1, ZBTB20, ZC3H18, ZER1, ZFAND5, ZFC3H1, ZMPSTE24, ZMYM2, ZNF609, ZNF638, ZSWIM7, ZZEF1, ZZZ3
